# ZNF530

Organism: Homo sapiens
Source: CM4AI KOLF21J CRISPRi Gene Perturbation Atlas, Harmonizome

Up-regulated genes (232):
C21orf91, MYOC, ASB15, EIF4E1B, PSPN, OPA1, CHRNA1, TMEM275, CRYBA1, CLDN34, CYP2E1, USP26, HHLA2, TRPM5, BMP5, SPEGNB, ZNF503, UTRN, PGM5, GPR78, CCDC197, RIN1, PKP1, PHOSPHO1, ZC3H18,
CCDC198, SOST, OXT, SLC22A16, ZNF425, ANKRD63, WFDC13, NMUR2, CXorf65, IFT70A, CIROP, H2BC3, PVRIG, LURAP1L, KCNA7, ZNF773, ZNF467, IL31RA, KISS1, CLCNKA, PDZD8, KCNF1, LMNTD1, CACNA1F, KHDRBS1,
CELF3, IMPG2, DHCR24, AFG3L2, C11orf87, IL9R, SPAG11B, CCDC38, ELP4, SRRM3, H2BK1, TGM3, LOC124906892, KCNQ1, NAV3, LYL1, BTG4, GYPB, ANKRD40CL, SH2D2A, HAO2, PON1, CACNG3, GBP4, LIPJ,
ING4, EPHB6, RGS7BP, SMIM31, PRPH, C19orf67, PCDHB1, DDC, HSD17B13, KLHL7, NHLRC2, LRRC32, ANKRD62, SLC25A21, CC2D2A, EXTL1, BUD31, MMP24, KLF9, KCNE4, GOLGA8K, CYBB, RGS4, ZIM2, THSD1,
DMRTB1, TM4SF1, CATSPERH, SRD5A2, RNF217, EGFL8, HHIPL2, CHRD, PSMG1, PCDHGA11, HNF1B, TRNT1, CYP4B1, ERBB3, MRPS2, GPX3, CSNK2A2IP, PROC, PEAK3, LTBP3, APOBEC4, PPP2R5B, CENPU, PFDN6, APOB,
GNAT2, FGR, ZNF835, UCK1, SERPINC1, TCEA3, UBL4B, CIBAR2, AKNAD1, NAPSA, C2CD4B, CAMSAP2, IL1B, MKRN3, LRTM3, FAM9C, CD34, ADAM18, SULT2B1, ZNF776, LOC124902436, OR52A5, CLDN16, NHLRC4, BDKRB2,
RFPL2, EIF4EBP2, EPHA5, ZC3H12B, MT3, CLEC4D, RLN3, TSEN15, BTBD19, CCDC9B, SLC6A1, PIERCE2, SPMIP9, TRPV6, SYNPO2L, SPDYE6, IFIT1B, PNLIPRP1, SLC39A4, NAA11, PPP1R15A, RBBP6, TPRX1, AKAIN1, PRDM13,
CYTIP, ASXL1, KLHDC3, NUTM2B, COXFA4L2, LAMA3, TSKS, C1orf146, CNTN3, ZNF556, RXFP2, WNT7B, HSPA4, ZFYVE19, TMEM121, QNG1, CWH43, LGI1, CYP2D6, A3GALT2, GPR35, CEMP1, ADAM29, LOC124903233, CA6,
OR56A3, TRIM68, PADI1, ALLC, IQCF3, AQP9, SCP2D1, EGR2, PAX2, C8orf90, STEAP4, RNF227, ZNF703, ACTL10, MYCT1, ISL2, YJU2B, PJA2, RSPO1, AFM, LY9, PLCG1, GFOD1, ZNF275, HMX3,
AIRE, NPFF, OR2F1, NKAIN2, PAX6, ANKRD55, GARIN6
